Set: CRCGN009_HEPG2_24H:D09
Species: Homo sapiens
Database: Harmonizome dataset Carcinogenome Chemical Perturbation Carcinogenicity Signatures
Description: methyl carbamate 10.05 um perturbation at 24 h in HEPG2 (Carcinogenome)
Set type: small molecule perturbation
Association: gene-small molecule perturbation associations by differential expression of gene following small molecule perturbation
Measurement: gene expression by L1000 assay

Increased expression (141):
- PPARG (peroxisome proliferator activated receptor gamma)
- MAP7 (microtubule associated protein 7)
- ABCC5 (ATP binding cassette subfamily C member 5)
- INPP4B (inositol polyphosphate-4-phosphatase type II B)
- LCN2 (lipocalin 2)
- HOXA10 (homeobox A10)
- CYCS (cytochrome c, somatic)
- RELB (RELB proto-oncogene, NF-kB subunit)
- RPL39L (ribosomal protein L39 like)
- RRAGA (Ras related GTP binding A)
- E2F2 (E2F transcription factor 2)
- CAPN1 (calpain 1)
- CBR3 (carbonyl reductase 3)
- OXCT1 (3-oxoacid CoA-transferase 1)
- ADGRE5 (adhesion G protein-coupled receptor E5)
- GSTZ1 (glutathione S-transferase zeta 1)
- VGLL4 (vestigial like family member 4)
- LAGE3 (L antigen family member 3)
- SLC25A13 (solute carrier family 25 member 13)
- SYNE2 (spectrin repeat containing nuclear envelope protein 2)
- INSIG1 (insulin induced gene 1)
- ALDOC (aldolase, fructose-bisphosphate C)
- C2CD2 (C2 calcium dependent domain containing 2)
- LOXL1 (lysyl oxidase like 1)
- HERC6 (HECT and RLD domain containing E3 ubiquitin protein ligase family member 6)
- GPATCH8 (G-patch domain containing 8)
- ADRB2 (adrenoceptor beta 2)
- TAC4 (tachykinin precursor 4)
- BACE2 (beta-secretase 2)
- STK10 (serine/threonine kinase 10)
- EPHA3 (EPH receptor A3)
- CHMP6 (charged multivesicular body protein 6)
- CRTAP (cartilage associated protein)
- LSR (lipolysis stimulated lipoprotein receptor)
- DNAJB2 (DnaJ heat shock protein family (Hsp40) member B2)
- HOXA10-HOXA9 (HOXA10-HOXA9 readthrough)
- CDK6 (cyclin dependent kinase 6)
- SIRT3 (sirtuin 3)
- KCNK1 (potassium two pore domain channel subfamily K member 1)
- TICAM1 (TIR domain containing adaptor molecule 1)
- CASP2 (caspase 2)
- CLPX (caseinolytic mitochondrial matrix peptidase chaperone subunit X)
- OLFML2B (olfactomedin like 2B)
- AMDHD2 (amidohydrolase domain containing 2)
- HOXA7 (homeobox A7)
- MEF2C (myocyte enhancer factor 2C)
- GPT (glutamic--pyruvic transaminase)
- EPHB2 (EPH receptor B2)
- NR3C1 (nuclear receptor subfamily 3 group C member 1)
- SEL1L3 (SEL1L family member 3)
- DENND2D (DENN domain containing 2D)
- PCOLCE (procollagen C-endopeptidase enhancer)
- CEND1 (cell cycle exit and neuronal differentiation 1)
- ABHD6 (abhydrolase domain containing 6, acylglycerol lipase)
- KIT (KIT proto-oncogene, receptor tyrosine kinase)
- MMP3 (matrix metallopeptidase 3)
- LYRM1 (LYR motif containing 1)
- PARP1 (poly(ADP-ribose) polymerase 1)
- BTK (Bruton tyrosine kinase)
- DYRK3 (dual specificity tyrosine phosphorylation regulated kinase 3)
- TRAM2 (translocation associated membrane protein 2)
- HOOK2 (hook microtubule tethering protein 2)
- APOBEC3F (apolipoprotein B mRNA editing enzyme catalytic subunit 3F)
- ARHGAP4 (Rho GTPase activating protein 4)
- CTSK (cathepsin K)
- PLS1 (plastin 1)
- FBLN2 (fibulin 2)
- EVA1B (eva-1 homolog B)
- GTF3C5 (general transcription factor IIIC subunit 5)
- CDX1 (caudal type homeobox 1)
- RCN3 (reticulocalbin 3)
- CH25H (cholesterol 25-hydroxylase)
- NANOS3 (nanos C2HC-type zinc finger 3)
- HTR1F (5-hydroxytryptamine receptor 1F)
- GPER1 (G protein-coupled estrogen receptor 1)
- DENR (density regulated re-initiation and release factor)
- MNMIP1 (manchette microtubule inner protein 1)
- SHH (sonic hedgehog signaling molecule)
- SPTLC2 (serine palmitoyltransferase long chain base subunit 2)
- ANGPTL2 (angiopoietin like 2)
- NPY4R2 (neuropeptide Y receptor Y4-2)
- STX1A (syntaxin 1A)
- P4HTM (prolyl 4-hydroxylase, transmembrane)
- ARHGEF16 (Rho guanine nucleotide exchange factor 16)
- PRDM5 (PR/SET domain 5)
- DEFB126 (defensin beta 126)
- POLR2I (RNA polymerase II subunit I)
- CCNF (cyclin F)
- LIPC (lipase C, hepatic type)
- REM1 (RRAD and GEM like GTPase 1)
- LMTK2 (lemur tail kinase 2)
- MAD1L1 (mitotic arrest deficient 1 like 1)
- ETS2 (ETS proto-oncogene 2, transcription factor)
- INTS3 (integrator complex subunit 3)
- SPINK4 (serine peptidase inhibitor Kazal type 4)
- HLA-DMA (major histocompatibility complex, class II, DM alpha)
- CYBA (cytochrome b-245 alpha chain)
- HEBP1 (heme binding protein 1)
- CD37 (CD37 molecule)
- HOXB9 (homeobox B9)
- CHN1 (chimerin 1)
- SLC39A4 (solute carrier family 39 member 4)
- FOCAD (focadhesin)
- GARRE1 (granule associated Rac and RHOG effector 1)
- FEZ2 (fasciculation and elongation protein zeta 2)
- KLF13 (KLF transcription factor 13)
- CEMIP2 (cell migration inducing hyaluronidase 2)
- ASL (argininosuccinate lyase)
- MIS18BP1 (MIS18 binding protein 1)
- TOPORS (TOP1 binding arginine/serine rich protein, E3 ubiquitin ligase)
- GJA3 (gap junction protein alpha 3)
- CD81 (CD81 molecule)
- IL3RA (interleukin 3 receptor subunit alpha)
- PDE6B (phosphodiesterase 6B)
- USH1C (USH1 protein network component harmonin)
- CLCN2 (chloride voltage-gated channel 2)
- SCT (secretin)
- NENF (neudesin neurotrophic factor)
- USP8 (ubiquitin specific peptidase 8)
- IGF2 (insulin like growth factor 2)
- HSPB2 (heat shock protein family B (small) member 2)
- BAG1 (BAG cochaperone 1)
- SOCS2 (suppressor of cytokine signaling 2)
- PDGFD (platelet derived growth factor D)
- GDAP1 (ganglioside induced differentiation associated protein 1)
- MDM4 (MDM4 regulator of p53)
- RORB (RAR related orphan receptor B)
- LMX1B (LIM homeobox transcription factor 1 beta)
- CYTH4 (cytohesin 4)
- SLC6A13 (solute carrier family 6 member 13)
- KCNG2 (potassium voltage-gated channel modifier subfamily G member 2)
- ECHS1 (enoyl-CoA hydratase, short chain 1)
- GLT8D2 (glycosyltransferase 8 domain containing 2)
- SLC8B1 (solute carrier family 8 member B1)
- OR10H3 (olfactory receptor family 10 subfamily H member 3)
- MTR (5-methyltetrahydrofolate-homocysteine methyltransferase)
- POM121 (POM121 transmembrane nucleoporin)
- KANK2 (KN motif and ankyrin repeat domains 2)
- FOXRED2 (FAD dependent oxidoreductase domain containing 2)
- MMP17 (matrix metallopeptidase 17)
- SNED1 (sushi, nidogen and EGF like domains 1)

Decreased expression (102):
- PCNA (proliferating cell nuclear antigen)
- THAP11 (THAP domain containing 11)
- SLC35F2 (solute carrier family 35 member F2)
- CAB39 (calcium binding protein 39)
- ZNF586 (zinc finger protein 586)
- AKAP8 (A-kinase anchoring protein 8)
- NGRN (neugrin, neurite outgrowth associated)
- GOLT1B (golgi transport 1B)
- PKIG (cAMP-dependent protein kinase inhibitor gamma)
- TSEN2 (tRNA splicing endonuclease subunit 2)
- DHRS7 (dehydrogenase/reductase 7)
- ADI1 (acireductone dioxygenase 1)
- LOC124907782 (dual specificity protein phosphatase 22)
- DNAJA3 (DnaJ heat shock protein family (Hsp40) member A3)
- IARS2 (isoleucyl-tRNA synthetase 2, mitochondrial)
- ST6GALNAC2 (ST6 N-acetylgalactosaminide alpha-2,6-sialyltransferase 2)
- RGS2 (regulator of G protein signaling 2)
- HERPUD1 (homocysteine inducible ER protein with ubiquitin like domain 1)
- DSG2 (desmoglein 2)
- BDH1 (3-hydroxybutyrate dehydrogenase 1)
- TOR1A (torsin family 1 member A)
- COG7 (component of oligomeric golgi complex 7)
- ZW10 (zw10 kinetochore protein)
- CCNB2 (cyclin B2)
- DYNLT3 (dynein light chain Tctex-type 3)
- ZNF175 (zinc finger protein 175)
- RNPS1 (RNA binding protein with serine rich domain 1)
- GTPBP8 (GTP binding protein 8)
- TSPOAP1 (TSPO associated protein 1)
- EGF (epidermal growth factor)
- GHR (growth hormone receptor)
- NCOA4 (nuclear receptor coactivator 4)
- TM9SF3 (transmembrane 9 superfamily member 3)
- ZNF263 (zinc finger protein 263)
- ZNF580 (zinc finger protein 580)
- KDM3A (lysine demethylase 3A)
- EIF2D (eukaryotic translation initiation factor 2D)
- RHOT1 (ras homolog family member T1)
- VPS28 (VPS28 subunit of ESCRT-I)
- SH3GL1 (SH3 domain containing GRB2 like 1, endophilin A2)
- CSTF2 (cleavage stimulation factor subunit 2)
- METTL25B (methyltransferase like 25B)
- ACTL8 (actin like 8)
- TEAD3 (TEA domain transcription factor 3)
- CDK20 (cyclin dependent kinase 20)
- TLR4 (toll like receptor 4)
- RAI1 (retinoic acid induced 1)
- HIRIP3 (HIRA interacting protein 3)
- POLR3E (RNA polymerase III subunit E)
- PANK4 (pantothenate kinase 4 (inactive))
- GATC (glutamyl-tRNA amidotransferase subunit C)
- ZC3H7A (zinc finger CCCH-type containing 7A)
- ADAM9 (ADAM metallopeptidase domain 9)
- CDCP1 (CUB domain containing protein 1)
- USP6NL (USP6 N-terminal like)
- PDE8B (phosphodiesterase 8B)
- PSMD10 (proteasome 26S subunit, non-ATPase 10)
- FBXL12 (F-box and leucine rich repeat protein 12)
- BIRC2 (baculoviral IAP repeat containing 2)
- FAM32A (family with sequence similarity 32 member A)
- SAE1 (SUMO1 activating enzyme subunit 1)
- PAM16 (presequence translocase associated motor 16)
- ZNF432 (zinc finger protein 432)
- EIF5 (eukaryotic translation initiation factor 5)
- GLOD4 (glyoxalase domain containing 4)
- RPAP2 (RNA polymerase II associated protein 2)
- QSOX1 (quiescin sulfhydryl oxidase 1)
- TCEAL4 (transcription elongation factor A like 4)
- NXT1 (nuclear transport factor 2 like export factor 1)
- ATAD2B (ATPase family AAA domain containing 2B)
- PPOX (protoporphyrinogen oxidase)
- ZNF304 (zinc finger protein 304)
- FHL2 (four and a half LIM domains 2)
- HYOU1 (hypoxia up-regulated 1)
- CRYGD (crystallin gamma D)
- TMEM123 (transmembrane protein 123)
- NOP53 (NOP53 ribosome biogenesis factor)
- SKIC2 (SKI2 subunit of superkiller complex)
- AK4 (adenylate kinase 4)
- PDGFC (platelet derived growth factor C)
- RNPEP (arginyl aminopeptidase)
- CENPM (centromere protein M)
- ZNF7 (zinc finger protein 7)
- TMEM230 (transmembrane protein 230)
- TCTN1 (tectonic family member 1)
- PDXDC1 (pyridoxal dependent decarboxylase domain containing 1)
- FBXW11 (F-box and WD repeat domain containing 11)
- MRPL18 (mitochondrial ribosomal protein L18)
- ZNF665 (zinc finger protein 665)
- TRIM13 (tripartite motif containing 13)
- KANSL2 (KAT8 regulatory NSL complex subunit 2)
- PRCP (prolylcarboxypeptidase)
- BPNT2 (3'(2'), 5'-bisphosphate nucleotidase 2)
- NEK7 (NIMA related kinase 7)
- INSIG2 (insulin induced gene 2)
- MCOLN1 (mucolipin TRP cation channel 1)
- DZANK1 (double zinc ribbon and ankyrin repeat domains 1)
- GINS1 (GINS complex subunit 1)
- MS4A3 (membrane spanning 4-domains A3)
- MPHOSPH6 (M-phase phosphoprotein 6)
- DCK (deoxycytidine kinase)
- FN1 (fibronectin 1)
